# Toxoplasma Cyclin Myr1-Dependent Hce1 GSE122786 2

Organism: Homo sapiens
Source: Enrichr library RNAseq Automatic GEO Signatures Human
Set type: genes differentially expressed between conditions of a GEO RNA-seq study

Up-regulated or higher (250):
ABHD17C, ADAMTS15, ADAMTS4, ADAMTS9, ADM, ADORA2A, AGTR1, AK4, AMPD3, APOL6, ARID5A, ARL4C, ATF3, ATP8B4, B4GALT5, BATF3, BCL2A1, BMAL2, BNIP3, BTBD8, BTG2, C11orf96, C17orf58, C1QTNF1, CA12,
CA13, CACNA1F, CACNA1I, CALCA, CCDC71L, CCL11, CCL2, CCL20, CCL26, CCL7, CCL8, CCN4, CCNG2, CEBPD, CEMIP, CENPQ, CFB, CH25H, CHI3L2, CIART, CISH, COL27A1, COXFA4L3, CSF2, CSF3,
CTLA4, CTSS, CXCL1, CXCL2, CXCL3, CXCL5, CXCL6, CXCL8, CYP27B1, CYP7B1, DENND2B, DHRS13, DIPK2A, DTX3L, DTX4, EGLN1, EGR2, EHF, EIF2S2P4, ELF3, ELL, ELOVL7, EPOP, ETS2, ETV7,
EZH2, FAM110B, FLVCR2, FNIP2, FOS, FOSL2, G0S2, GATM, GBP1, GCH1, GGCT, GNA15, GRAMD1A, HAPLN1, HAS3, HBP1, HCK, HILPDA, HK2, HMGCR, HSD11B1, ICAM1, ICAM4, IER3, IFIH1,
IFNAR1, IL13RA2, IL15RA, IL18R1, IL19, IL1A, IL1RN, IL20, IL23A, IL24, IL33R, IL36RN, IL6, IL7, INSIG1, IPMK, KCNJ12, KDSR, KLF5, KLF9, LAMB3, LBP, LDLR, LGALS8, LIF,
LMCD1, MAP3K8, MAPKAPK2, MEDAG, MFHAS1, MFSD2A, MLLT6, MMP1, MMP10, MMP12, MTURN, MYB, NAMPT, NAMPTP1, NFKB1, NFKBIA, NFKBIZ, NINJ1, NOD1, NUSAP1, OSMR, PALM2AKAP2, PANX1, PDE4B, PDPN,
PFKFB3, PIM1, PKLR, PLAU, PLK2, PLPP3, PLSCR1, PNPLA8, PNRC1, PNRC2, POU3F2, PPA1, PPFIA4, PRDM1, PTGES, PTGFRN, PTPN1, PTX3, RDH10, RGS16, RGS2, RHOQ, RHOU, RIPK2, RND1,
RNF144B, RNF24, RP11-155G14.5, RP11-61L23.2, RP11-96O20.4, RUBCNL, S1PR3, SAA1, SAA2, SAMD4A, SECTM1, SEMA4B, SERPINA3, SERPINB2, SERPINB3, SERPINB4, SFMBT2, SIPA1L2, SLC11A2, SLC18A2, SLC1A3, SLC25A25, SLC26A4, SLC2A1, SLC2A3,
SLC2A6, SLC39A14, SLC39A8, SLC43A2, SLC7A2, SLC8A3, SLC9B2, SLCO2A1, SOCS1, SOCS3, SOD2, SSTR2, ST6GAL1, STAR, STAT3, STAT4, STAT5A, STEAP1, STEAP4, STOM, SUSD6, TCAF2, TCAF2P1, TDO2, THAP2,
TIFA, TMEM132A, TMEM165, TNC, TNFAIP2, TNFAIP3, TNFAIP6, TNFAIP8, TNFRSF11B, TNFRSF1B, TNFRSF8, TNIP3, TOP1, TRAF1, TRAF3IP2, TRIB1, TSLP, UBD, UGP2, VCAM1, WTAP, WWC1, ZBED3, ZC3H12A, ZNRF2

Down-regulated or lower (250):
ABCC3, ABHD11, AC004231.7, AC006011.4, AC007318.5, AC068533.7, ACTC1, ACVRL1, ADAMTS1, ADGRG1, ADORA1, AHNAK2, AJUBA, ANKH, APCDD1L, ARHGAP22, ARSI, ATOH8, ATOSB, ATP13A2, ATP2A3, AXL, BAIAP2L1, BCAR3, BMPER,
C8orf58, CAMKK1, CAPN5, CARD10, CCN1, CCN2, CCND1, CD248, CDA, CDC42EP3, CDCP1, CH17-264B6.4, CHST3, CLDN4, CLEC14A, CLMB, COL1A1, COMP, CREB3L1, CSDC2, CSPG4, CTAGE8, CXXC5, DGKA, DIO3,
DKK1, DNAJB5, DNMBP, DOK4, DPF3, DRGX, DUSP1, DUSP4, DVL1, EGFL8, ELFN2, EPHA2, EPHB2, ESYT3, F2RL1, F2RL2, FAM156B, FAM167A, FAM180A, FAM86B1, FGF1, FGF16, FHL1, FHOD1, FIBCD1,
FIBIN, FLNC, FSCN1, FZD8, GDF5, GDF6, GIPR, GPC1, GRAMD1B, H2AC18, HSPB1, HSPB7, ID1, ID3, IL16, IL17RE, IL21R, INHBB, ISLR2, ITGA11, ITGA3, JADE2, JAG1, KANK1, KANK2,
KANK4, KCNC4, KCNG1, KCNH1, KCNK6, KCNN4, KLF4, KRT18, KRT19, KRT7, KRTAP1-5, LFNG, LIMK1, LIMS2, LOXL1, LPCAT4, LRFN4, MAB21L1, MALL, MAMSTR, MAP1A, MAPK13, MARCHF4, MARVELD1, MEAK7,
MEGF6, MFAP2, MICAL1, MICAL2, MLPH, MMRN2, MN1, MRAS, MTMR9LP, MTSS1, MXRA8, MYADM, MYL9, MYPN, NEDD9, NGEF, NGF, NHSL3, NIPAL3, NPAS1, NREP, NTSR1, OSCAR, P2RX1, PAQR5,
PC, PDGFA, PDGFRB, PDLIM3, PDLIM7, PEAR1, PGBD3, PITPNM3, PITX1, PKDCC, PLCD1, PLCD3, PLEC, PLEKHG4, PLEKHG5, PLXND1, PMS2P10, PODNL1, PODXL, PPP1R3C, PRAG1, PRMT2IP, PRRT1, PRSS23, PSG1,
PSG4, PSG5, PTGIS, PTGS1, PTHLH, PTK2B, PXN, PYCR3, RAC2, RARG, RASA4, RASD2, RGMB, RHBDF1, RIMBP3, RIN1, RIN2, RIPOR2, RP11-326A19.5, RP11-468E2.1, SAMD11, SCARF2, SCUBE3, SEMA7A, SGK1,
SIK1, SLC10A3, SLC14A1, SLC20A1, SLC49A3, SMAD3, SMARCD3, SMIM43, SNAI1, SNX15, SOX7, SOX9, SPEG, SPRY4, SSTR1, STX1A, SYNC, SYNE3, SYTL5, TBC1D2, TBX2, TCF7, TGFA, TGFB1, TGFB1I1,
THBD, TIMP3, TMEM120B, TMEM92, TNK2, TOX2, TPM1, TRAM2, TRERF1, TRNP1, TXNIP, UNC5B, VASN, VASP, VEGFC, VSIR, WDFY2, WNT7B, XXBAC-BCX105D18.9, YDJC, ZHX3, ZMAT4, ZNF536, ZNF703, ZNF74

Study: GSE122786
